Gene set: PRKCD knockdown 96h PC3
Species: Homo sapiens
Database: Enrichr library L1000 Kinase and GPCR Perturbations
Set type: genes differentially expressed after knockdown, knockout, mutation or overexpression of the named gene
Resource: https://clue.io/

Up-regulated or higher (300):
THAP9, ALX3, IKZF2, KNL1, DKFZP434C153, TSSK1B, PIWIL1, SLC2A11, KCNJ13, H3C1, CC2D1A, MOGAT2, CHRNA4, ZNF749, HNRNPA2B1, DLX4, TUBA1C, FLJ13224, OR7A10, GPR157, ZXDB, CDK13, BMP3, ZBTB17, HNF4G,
GLP2R, NDST3, OR12D2, ZNF205-AS1, DRD3, SPTBN4, PIK3R2, GGPS1, TAS2R7, SEMA4G, H4C4, FRMPD4, SSX7, IFNW1, KSR1, GNAT1, KEAP1, CATSPERG, SLC4A10, CRX, H4C7, CHRNB4, HOXD1, MIP, DUSP21,
CUL4A, PRKAG1, CDX2, OPRD1, GOLGA8G, GLRA1, MAML3, ZNF345, PDE11A, ZNRF4, RPL18, S100G, ZFTA, ELK4, MYF5, RPS16, NAG18, TNK1, H2AC15, ZNF614, DNAJC22, ATXN2L, ACTG1, DOCK3, ATG12,
SPIN2A, FOXL1, SNX13, SEC14L4, ALAS1, LSM7, LFNG, LOC647070, MUSK, CBFA2T2, ZFTRAF1, FCGR1A, NPHP1, KAT6B, CAMKV, SPICE1, HS3ST3B1, SPR, EIF4EBP2, CIITA, GUCY2D, FBXL18, REXO4, ADRA1A, PDX1,
UCP3, PLEKHH3, SP3P, SPO11, CNOT4, KIR2DS3, RARS2, SYF2, ACTR2, GRIP1, DRD1, PDZD7, LINC00652, SPTLC3, MYB, ICAM5, SETD2, NSUN7, FGF21, ADGRV1, PITPNM3, HTR3B, AHCTF1, NEUROG3, ZNF132,
FZD9, PNLIPRP2, VENTXP1, RNF39, HOXA7, INSL6, CDC73, CSH1, PDYN, UGDH, PREPL, ZNF335, FTH1P5, ANKRD36BP2, GAD2, ELOA2, HOXA10, SARDH, RBPJL, OR1A2, FAM20B, FAM186A, TSHZ2, ATP2B3, ADCY8,
RPL13A, RPL7, NXPH4, CT55, NHLH1, TNNI3K, PPARG, MGC13053, CELF3, RBP3, HDAC5, CCIN, ATG3, SLC4A5, RPS2, NEUROD2, BRSK2, IMPG1, MMP26, NECTIN1, ACR, SYCE1L, ETV2, SLC7A4, NPVF,
ALDH1L1, UBXN1, DYRK1A, SMAD6, POU6F2, EDRF1, WSCD2, CFAP68, FUT6, GPR25, FGF23, JPH3, CEACAM3, CCDC92, ZNF778, EML3, MOS, ASCL2, MAGEB3, MAGIX, MLLT1, CACNA1B, GJA9, SCN10A, LOC57399,
ATF5, PDE1B, PRDM8, NTSR1, GPR37, FAM182B, SOX30, TP73, ZNF710, RAB35, MIR600HG, ESRRG, GTPBP10, ZPR1P1, ADAM30, PPY2P, RAB11FIP3, HOXD9, EFNA2, OR10C1, ZNF480, GPR135, MAP2K7, DNAJC28, C1orf21,
OTOF, FSCN2, HLA-DPA1, MGAT3, MAPK4, ZNF287, ISG20L2, FLJ11292, CANT1, HOXA6, C2orf72, TIMP1, SMUG1, GCNT4, SSUH2, TACR1, PITPNA, CYP2R1, CCDC121, ZFP36L1, SPATA6L, TEX11, RPS20, LINC01587, GIPR,
MKRN3, VWA7, GRIN1, MTMR7, SNTA1, CSHL1, ZNF385D, NFIX, CD58, GABRR1, HES2, ADRA1D, DLGAP2, CSN2, ID2, HLCS, KALRN, OPRM1, ANKS1B, SP4, TEF, TBX1, SLC6A2, TERT, RPL24,
UBC, HOXB8, SRC, SPTBN2, WNT11, HERC2P3, DKKL1, ZNF771, TAS2R3, CTAGE11P, HTR4, OMP, OR2F2, EDA, TIGD6, FNDC8, ZNF81, CHRNA6, FOXA2, TSKS, ERC2-IT1, CSTPP1, CLDN6, SEMA7A, FETUB

Down-regulated or lower (300):
AAK1, ACKR2, ACRV1, ACTL7B, ADAM18, ADAM20, ADCY10, AFF2, AMBRA1, ANKRD7, AP4S1, APOC2, ARL5A, ARMH3, ARRB1, ARSB, ASCC3, ASMT, ATOX1, ATPAF2, AURKA, AZGP1P1, BAG5, BIRC5, BORCS8,
BPNT1, BPY2, BRCA2, BTBD7, BTG4, C7, CA10, CAD, CAMK4, CCZ1, CD40, CDC25C, CDC45, CDK2, CENPC, CENPM, CEP135, CEP41, CEP97, CETN1, CFAP46, CHAT, CHMP4A, CHRNB3, CMA1,
CNDP2, COQ2, CPAP, CRELD2, CXCR5, CYLC1, CYLD, CYSLTR2, DBF4, DCAF17, DGCR11, DGKE, DLK2, DMC1, DNAAF8, DNAI1, DNAI2, DOCK5, DSTYK, DUS2, E2F5, EAF2, EFCAB6, EFR3B, EIF2B2,
EMILIN2, ENOPH1, ERP44, ETV3, EXOG, EXTL1, EYA3, F2RL3, FAM224A, FBXW10B, FGF16, FKBP15, FOXE3, FOXN1, FSHR, G6PC2, GAPDH, GFOD2, GIT2, GNB3, GP5, GPATCH2L, GPR107, GPR45, GPR50,
GRIN2B, GRIN2D, GRM6, H3-4, HCRTR1, HLA-DOA, HNRNPA3P1, HNRNPD, HPS1, IFNA2, IFNA6, IGHG1, IL1RAPL1, IL1RAPL2, INCENP, INPP5D, INVS, IRS4, KATNB1, KCNA10, KCNH1, KCNK13, KCNMB2, KIF26B, KLF12,
KMT2D, KPLCE, KREMEN2, KRT19P2, KRT33B, KRT76, KRT83, KRT84, KRT9, LCOR, LIMK1, LINC00574, LINC02249, LNPEP, LOC100130331, LOC100131532, LRRTM4, LRTM1, LYZL6, MACF1, MAK, MAP3K13, MAPK11, MCF2, MINAR1,
MMP17, MRPS16, MRPS18C, MT4, MTNR1A, MYCBP, MYT1, NCLN, NCR1, NDUFAF5, NPHS1, NPY2R, NR2C2, NR6A1, NRP2, NUDT6, NUP88, NYX, OCLM, OCM2, ODAD2, OPN1SW, OPRL1, OR10H1, OR10H3,
OR12D3, OR1D2, OR1E1, OR1F1, OR2B2, OR2H1, OR2J2, OR2S2, OR2W1, OR7A17, OR7C1, OTUD7B, PARP2, PAXIP1, PBOV1, PCBP1, PCDHA6, PCDHB1, PCDHGC3, PCNA, PCYT1B, PDE6B, PDPR, PHLPP2, PHTF1,
PHTF2, PIGB, PIGL, PIGO, PLA2G1B, PLK4, PLOD3, POLE, POLR2I, POLR2J4, PPIA, PPP5C, PRAMEF11, PRAMEF12, PRDM16, PRDM4, PRPS1L1, PRY, PSG11, PSMC5, PSMD7, PSMD9, PTPRJ, PTTG2, PWP1,
PYGO1, QTMAN, RAD54L, RAMP2, RBM19, RBMXL2, RFC5, RFX3, RGS12, RGS7, RHO, RIC3, RPRD2, RPS14, RPS24, RPS7, RRP15, RUNX2, RXFP3, S1PR2, SCLY, SCN5A, SFI1, SFT2D2, SGSH,
SIRT3, SLC12A4, SLC22A17, SLC23A2, SLC25A30, SLC30A9, SLC34A1, SLC38A7, SLC5A2, SLC5A4, SLC8A1, SNX29, SOX14, SPACA1, SRI, SUV39H1, SYP, TACR3, TAOK3, TAS2R13, TCP10L3, TDRKH, TECR, TEKT2, TEX10,
TEX13B, TIMELESS, TMEM208, TMOD2, TNFSF11, TOP3A, TRAIP, TREH, TRIM48, TRPC2, TRPC7, TTC12, TTTY14, TXNDC9, USH2A, VPS4A, WRNIP1, ZCCHC4, ZFR2, ZIC4, ZMYM6, ZNF23, ZNF507, ZNF639, ZNF821
